GSE100067 LungMacrophag ShiLtJ Mm 2Tissues
Homo sapiens, Enrichr library Diabetes Perturbations GEO 2022

Study: GSE100067
Set type: genes differentially expressed in disease samples or models against controls
Resource: https://appyters.maayanlab.cloud/#/Gene_Expression_T2D_Signatures

Up-regulated or higher (198):
AATF, ABCC8, ABHD15, ADA, ADAMDEC1, ADAMTS1, ADGB, ADRB1, ANKRD26, ANKRD49, ANKS6, APOBEC1, APOC1, APOE, ARHGAP33, ARHGEF39, ASB10, ASF1A, ATG4A, B3GALNT1, BBS12, BBS7, BLOC1S2, C1GALT1C1, CABLES1,
CAPN3, CBR1, CCDC14, CDC45, CDCA5, CDCA7L, CENPO, CENPP, CENPU, CENPV, CEP41, CEP55, CEP70, CH25H, CHGB, CHRM3, CKAP2, CPAP, CPE, CPTP, CRACR2A, CXCR3, CXCR6, DACH1, DCAKD,
DLG3, DMAP1, DPH2, DYRK4, EYA4, FAAP24, FAM167B, FAM234B, FBXL4, FBXO5, FER, FGFRL1, FKBP9, FRMPD4, GABBR2, GAL3ST4, GBP6, GCFC2, GCG, GDF3, GLMN, GPAM, GPR34, GSTM5, HES6,
HPGD, HVCN1, IAPP, IFIT2, IFNLR1, IFT38, IFT74, IFT81, ITGA6, ITGA8, ITGB5, KCNJ10, KIF18B, KLC4, KLHL13, LAIR1, LAPTM4B, LHFPL2, LRIG3, LYPLAL1, MAP2, MASP1, MATN2, METTL15, MFAP3L,
MIPEP, MITD1, MLKL, MRPS31, MS4A4A, MS4A7, MTBP, NCKAP5L, NDST1, NME6, NPRL2, NR5A2, NTPCR, NUP43, ODF2L, OLFML2B, OPLAH, OSGIN1, P2RY12, P2RY13, PCGF6, PCSK1N, PDGFRB, PEG10, PEG3,
PIDD1, PLPPR2, POLH, PPY, PRIMPOL, PRKAR1B, PVRIG, PYY, RAD51D, RAPGEF5, RESP18, RGS5, RIMS2, RMI1, RPUSD4, RTP4, RTTN, RUFY1, S1PR2, SALL2, SCAMP5, SCG2, SCG3, SCG5, SENP8,
SERPINF1, SERPINF2, SESN1, SEZ6L2, SKP2, SLC16A13, SLC22A17, SLC25A14, SLC2A5, SLC36A2, SLC46A1, SLC67A2, SLC7A4, SLCO2B1, SNX24, SORBS1, SPEG, SRPK3, SST, ST14, STBD1, SYNGR1, SYT13, TAF9, TAL1,
TESK2, TFAP4, TFEC, TFPI, THUMPD2, TIPE2, TK2, TMEM119, TMEM221, TMEM45A, TOP1MT, TRIM21, TRIM55, TRMU, TTI1, TTR, UGT1A1, UMPS, WNK3, XRCC5, ZBTB48, ZFP28, ZW10
